Organism: Mus musculus
Source: Enrichr library HDSigDB Mouse 2021
Set type: gene signatures collected for Huntington's disease research
Resource: https://www.hdinhd.org/

Genes (311):
Cys1, Col6a2, Ncapg, Tceal3, Baiap3, Spmip11, Nfyc, Hepacam, Tnnt2, Samd14, Actr5, Fchsd1, Zcchc3, Bex3, Il12rb1, Spr, Cmss1, Cdc50b, Pla2g10, Mcm6, Poglut3, Cdc42ep1, Nudt12, Tas1r2, Pcdhb2,
Plcz1, Prune1, Cep97, Ddx21, Galns, Gtf2a1, Nkx6-1, Arrdc1, Faim, Siglec15, H3c13, Shisa3, Tmem86b, Pcdh19, Npy1r, Prox1, Afmid, Spata9, Epo, Ankrd45, Pou4f1, Gab2, Cep120, Hoxd8, Kif26b,
Rcor2, Selenon, Greb1l, Prr22, Pld6, Duoxa2, Tmem278, Slc39a6, Slc2a10, Pola2, Cpox, Lrrc72, Galnt6, Itgax, Barx1, Barhl1, Irf7, Itgav, Parp12, Trim17, Sox10, Npr2, Insyn2b, Clrn2, Agl,
Klhl20, Macrod1, Zc3hav1, Hap1, Klf14, Twist1, Cep164, Scrn2, Stx12, Asl, Tcfl5, Usp18, Elac1, Dusp16, Taf15, Agbl4, Spag5, Ifi44, Gprasp2, Meox2, Nfya, Ccdc77, Dhrs4, Sema3d, Bnip2,
Smoc1, Dgka, Grb10, Cul7, Wdr76, Slitrk6, Kif7, Aldh9a1, Mug5, Rbm11, Tmub1, Myh13, Wdr5b, Ehd4, Ccar1, Pcdh20, Ahi1, Asap3, Sfmbt2, Tespa1, Stat1, Egf, Rgs19, Dusp15, Sim2,
Col9a2, Dtx3l, Cbx4, Lad1, Nfe2l3, Ece2, Tjap1, Fadd, Spata1, Gaa, Nop14, Adgrg2, Ppl, Ggact, Rhno1, Tcp11l1, Smim24, Skor1, Gtse1, Pcdhb3, Cast, Gprasp1, Eif2ak2, Lbx1, Ttn,
Ppp1r13l, Tpx2, Ppp3r2, Hs3st1, Mettl8, Igsf10, Cep192, Dhx37, Cnpy4, Hpgd, Nagk, Cldnd2, Gjb4, Nfam1, Tent5b, Hoxb6, Epb41l4b, Capstert, Flnc, Chd3, Xrcc2, Dchs1, Fam219b, N4bp2, Bbx,
Snx12, Morc4, Fkbp14, Hoxc5, Pax2, Scn9a, Spaca6, Ect2, Pygo1, Cks2, Wdr41, Phlpp2, Spag4, Otud7b, Cln3, Sphk2, Nacad, Rab9b, Gucy2f, LTO1, Upk3b, Cdc20, Hook2, Nkpd1, Hoxa6,
Plxnb3, Trmt2b, Klhl1, Tsc22d2, Snrnp48, Irx4, Cdca2, Appbp2, Ccdc177, Greb1, Asb16, Tmcc3, Cfap184, Pla2g4a, Rps6ka6, Fat1, Lctl, Ermard, Cdc25a, Map3k20, Cnnm3, Mfn1, Tcerg1, Myl6b, Lcn8,
Pcbd2, Recql4, Fgd3, Gldn, Hoxc4, Prr14, Uspl1, Il17rb, Mrgpre, Dmbx1, Marcksl1, Psmd3, Prr19, Pcnx4, Clec4d, Cyp17a1, Sumf2, Sox14, Irx5, Aipl1, Pitx2, Pcdhb7, Parp14, Rfx6, Chtf18,
Psme1, Ttc39a, Cd248, Ddx3y, Suv39h1, Parp8, Cdkl1, Rpl3, Tlx1, Nelfb, Simc1, Apela, Plxna3, Fam72a, Pcdhb18, Tox3, Nkx2-3, C2cd4a, Vwde, Mgat4c, Efcab5, Csf2ra, Nfatc3, Lrrn3, Clec4e,
Tmprss3, Bag2, Ldhc, Pax6, Gmds, Cox16, Abca7, Cand2, Gpr161, Ccdc138, Polr2a, Cwc27, Vat1, Ulbp1, Wiz, Dpyd, Gpbar1, Hoxc6, Rtn4ip1, Atad2b, Cntrl, Phyh, Gtf3c6, Magel2, Taok3,
Nudt6, Elp4, Sost, Drc4, Bag3, Lhfpl5, Gsto1, Anxa9, Mybl1, Rrm2b, Cd3g

Gene list: Genes Up-Regulated In Expression In R6/1 HD Mice GSE59571
Study: GSE59571
